# Darifenacin

Organism: Homo sapiens
Source: Harmonizome dataset DeepCoverMOA Drug Mechanisms of Action
Set type: drug perturbation
Association: gene-small molecule associations by differential expression of gene following small molecule perturbation
Measurement: protein expression by mass spectrometry

High expression (100):
TSPAN3 PPP2R2D HNRNPU WTIP STARD4 CALU RYBP BDNF HSPA2 MOSPD3 NEK2 ACTBL2 ELOB RNF169 LRPAP1 SP100 SLC49A4 FGFBP1 UNC119B RPL26 MAP2K2 PTMA TMEM222 MSX1 FDFT1
SS18 SDR16C5 SLC44A1 DST NDRG2 SOX13 TPM1 DNAH1 NR4A2 HIPK3 CASZ1 CD63 CD82 SMIM12 SLC25A39 APOB PCDH1 ACP1 DPYSL2 TLE5 ATP8B1 CDCA4 RFXANK SLC35A3 HMGN4
MISP3 CYP24A1 ERG28 MYL12B NDUFA10 PPM1H PIP5K1A GPRC5C ARHGEF35 SLC1A3 RAB6B COTL1 NOTCH3 MPZL2 PTPN18 RITA1 GPATCH3 DISP2 KCTD21 GEM ABLIM2 NHP2 PTP4A2 PIP CRIP2
CACNA2D2 MBOAT2 BMP8A IGSF8 BBS4 ANTXR2 TGFBR3 TRIM21 ITGA7 AKTIP CTIF EIF1AX ACAT2 HSD17B8 ACTG1 PCMTD1 HSPA12B VWA5A LOXL2 EIF4E2 DHRS1 CCDC9B AIF1L CDH1 CEP85L

Low expression (99):
ANKRD24, AZGP1, FGB, ARL6IP6, MGLL, FSD1L, PIGL, CHAC1, COL7A1, IQCJ-SCHIP1, SOX12, SESN2, NEB, ABCC9, ZFAND2A, ZNF408, KMT2C, TMEM97, CCAR2, UPP1, B4GALT2, ZG16B, LAMA1, TMEM175, TRIB3,
NF1, TPM4, THAP9, OTC, ZNF561, SPIN4, TMEM64, YIF1A, ORC3, RAP1B, TMEM67, SLC25A21, FBXO31, NALCN, STARD13, GGACT, TOMM7, PTPRD, TOR2A, MEGF8, C19orf44, TBC1D32, CCDC85B, KLHDC10, GSTA1,
ANKRD12, ZNF706, GTPBP2, TSPAN14, NIPA2, SERF2, GLRX2, CBR1, FBXO44, PLEKHG4, IGFBP3, BOK, SLC45A1, MTFMT, BLOC1S3, RNASE4, CHST3, TRIM68, SEPTIN7, NUDT6, GPCPD1, ZNF584, ASAH1, PDRG1, R3HDM4,
RFT1, THBS2, ADIPOR1, CLN8, POP5, MCOLN3, NKAPD1, ZNRF1, CEBPB, ZNF57, PLAUR, VCPKMT, FSTL1, INHBA, MCOLN1, F3, FRS2, PPIE, UBE2B, ZDHHC21, LENG9, SPHK2, NAAA, ITPKB

Link: https://pubchem.ncbi.nlm.nih.gov/compound/444031
